Organism: Homo sapiens
Source: KnockTF
Method: differential expression after knockdown or knockout of a transcription factor or cofactor; direction is not given

Most changed genes, in the source's order (500):
RPS2, FTL, MORF4L2, EEF1G, AHCY, PHB2, TMED2, COPZ1, GMPS, MRPS35, EIF4B, STIP1, E2F5, MRPS27, CLINT1, EEF1A1, TUBA1C, NUP160, LOC728643, LSM4, SERPINE1, TMEM123, ACTB, EIF3G, RPS9,
DNAJB1, TUBA1A, SMS, AURKB, TAF2, PGD, PGAM1, UTP4, SDCBP, SGK1, DDX21, CLIP3, PRDX3, NCKAP1, EMP3, GPX4, CCDC86, PRPS1, UBA2, SACK1D, XRCC5, NDUFB7, RPS3, IFI27L2, MYC,
MTA1, CLPTM1, TECR, TPI1, MRPL41, CDCA8, CCDC97, HNRNPK, GTF2H2B, MT1G, TMBIM6, C19orf33, SNRPA, RPLP0, DNAJB6, TPX2, TRAM2, ACTG1, PRMT5, TRMT112, GOLPH3, SUPT5H, TYMS, TMEM158, MRPL12,
EIF3J, USP5, RIC8A, TJP1, ACIN1, TTYH3, ANXA5, PPP1R14B, TWF1, RPL12, SIVA1, RNASEK, CNIH1, RHOXF2, KPNA2, SURF4, RUVBL2, APRT, SLC20A1, GNG10, DHCR7, JAK1, NUP153, KNSTRN, XPOT,
BLVRB, EIF3B, DDX23, TMED10, PLA2G4C, ATAD2, UBR4, MCM5, TRIM28, COLGALT1, BCAP31, MAGEA4, MCM3, DPEP3, ARF3, SRPRB, RELB, FDPS, GLUD1, JPT1, MLF2, TUBB, SEH1L, TOR4A, C1orf174,
ACTA2, MYDGF, ZC3H4, RAB5A, ITGAV, NMD3, MFN2, ANKRD33, BANF1, CAPNS1, MFAP5, CCT7, SCAF8, ZCCHC8, HNRNPA0, KCTD20, ITGA5, ZNF410, BCAT1, RPL35A, CERS2, H2AC20, TAGLN2, VGLL4, SQSTM1,
PRPF8, UBB, PGAM4, HDGF, NME1-NME2, NFE2L2, NDUFA11, IER3, MFGE8, COMMD1, MORF4L1, USP10, MAN2B2, EIF4G2, CDV3, TCEA1, PIPSL, RRAS2, RAP2A, KRTCAP2, C12orf56, PCMTD1, TST, RNF4, DUSP5,
PPP1R15A, STAT2, BTBD10, CCND3, EEF1D, PRMT1, ACP1, ARID3A, PABPN1, SLC7A5, RNASET2, MAEA, CDC42BPB, SND1, LRP3, TRAPPC1, DDAH1, USB1, CCT6A, GOT2, TIMP1, SERF2, SMG9, HNRNPM, CD2AP,
CYB5R1, PABPC4, AP3S1, RPL3, TMEM109, RPS11, EIF4H, TPT1, ERH, TNFRSF12A, NAP1L1, KDELR1, P3H2, CLASP1, SERP1, STX3, HNRNPAB, CERS6, EIF3I, GLO1, MRPS5, MTMR12, TFDP1, GNG12, RNF181,
POLR2B, PROS1, WDR62, CD320, MRPL20, H1-2, SNRNP40, ZNF45, UTP14A, RP9, DONSON, NRAS, IFI35, G3BP2, KLHL36, TUFM, RPS14, ATP1A1, FLII, PLEKHF1, RANBP1, IL13RA2, RPL30, PIGT, MAD2L1,
SEL1L3, SNHG15, PHF5A, BCAT2, HMGN1, ANKRD27, LOX, ZC3H15, ZNF226, SLC39A6, AGPAT5, GLIPR2, ERRFI1, PSMC4, CBX6, AMY1C, CLIC1, TPRG1L, PKM, ABCA1, ITPR3, ZBTB42, GTF2IP1, FKBP1A, SPATA20,
KARS1, ATG7, S100A11, TOMM22, KIF3B, GSK3B, SNAP91, LOC100132774, PLSCR3, CHMP4B, ZNF738, AP2S1, CNFN, AATF, CENPK, PTPMT1, MED21, SEC22B, GAGE12J, PRKDC, RRAGD, GTF3C5, HOXB7, FTH1, HSP90AB1,
TMEM117, DYNC1H1, RHOBTB3, LAGE3, DUSP23, CAD, SNORA70, DMAP1, PANX2, MAD2L2, YBX1, TUBB7P, RAB13, AIRIM, TMEM205, TM9SF3, GTF2H4, PPP1R10, HBEGF, NOP16, WEE1, DDX47, RHOB, XBP1, PLAU,
SH3GL1, MSN, PYCR2, ATP2A2, RAB32, ZNF404, PDGFRL, NUCLEOLIN, NOLC1, GEMIN5, TMEM87A, EIF2B1, WDR45B, TMEM181, RHOC, DNASE2, RAB5B, MLL4, DIAPH1, MSRB2, MRFAP1, TSPAN31, AP2M1, FASTKD4, STK38,
STUB1, HSPA1B, HPRT1, CPSF1, TMEM138, SMUG1, UHRF1, ZFAND2A, TRAPPC2L, IPO9, TPP1, UTP18, AASDHPPT, FLNB, OAT, NUDT21, PURB, KAT2A, SLC25A1, RGS2, NMRAL1, SWI5, ODC1, AVPI1, NSMCE2,
YTHDF2, DR1, LOC648740, RRP1B, LAP3, H3C8, NAA38, TIMM23, ATP13A1, SQLE, GLTP, OPTN, SGTA, RPL24, LARP7, FAHD2B, C6orf62, NPC2, ERO1A, MRPL23, EPHA2, ARL6IP1, RPS6KA4, SUSD1, ANLN,
NFIA, ZNF512, RACGAP1, DDIT3, RAB2B, PSAP, SERPINE2, COX5B, NAXE, PIK3CB, HSPA4L, SAT1, MRPL24, MTMR4, ATOX1, CCZ1B, TMED9, FAM50A, SPRYD3, DVL3, PTTG1IP, ACLY, HSPA8, MAPKAPK3, MARCKSL1,
SMARCAD1, TCERG1, NTSR1, ARL6IP6, ANKLE2, TLK1, ISYNA1, FBRS, COX19, FUBP3, CYB5R4, GLRX, ARF5, CCDC92, ID3, NCK1, WDR55, RPRD1A, GPI, SLC25A39, ATP6V1F, STT3B, PPIAL4A, CCDC93, LARP6,
ISCU, TMEM237, PROCR, G0S2, SLC39A14, CTDSPL, PRKAG1, IPO5, MC1R, PA2G4, STMN3, ANKRD1, TK1, FAM13B, IPO4, SNF8, MT1A, FIG4, GTF2F1, ITGB1, EEF1A2, ECHDC2, CRY2, ZNF217, PYGB,
RRAGC, RPL22, AMD1, UBE2G1, RUSF1, PPRC1, NEK1, SNRPC, SIGMAR1, RPL39L, VSTM1, ZFC3H1, SMIM12, BRK1, TLCD5, SHOC2, ALPP, C9orf78, UBE2T, PAQR3, FAM217B, RPL14, TMEM200A, DBI, TMEM14A

Perturbed factor: TET1 (DataSet_03_321)
